PAX3 (DataSet_01_359)
Homo sapiens, KnockTF

Method: differential expression after knockdown or knockout of a transcription factor or cofactor; direction is not given

Most changed genes, in the source's order (500):
PGAP4, TUSC1, SMIM3, NETO2, SUMO3, MAGEH1, FLI1, GPM6B, ITPRIPL2, NLRX1, SELENOP, SULF2, SERPINB7, ZNF512B, PXDNL, CD53, LGI2, CLSTN2, LAYN, USP43, HNMT, PTN, RNASEL, COL2A1, SIRPA,
FAM169A, RSAD2, KIF7, SYTL4, HEPH, DLL3, CSRP3, TRIM63, VIP, ABLIM2, SRSF12, VSNL1, BFSP2, TEX30, PGCKA1, CFAP53, BMPR1B, FLRT3, GALNT12, KIF5C, IAH1, PDGFRL, NR2E1, OLAH, IGFBP2,
NKAIN1, GPAT3, SPA17, ENPP4, UNC45B, TMEM17, EYA2, GPX7, MPP1, SLC40A1, MPO, CRLF1, PRICKLE2, NCF2, SYT17, OLIG1, RETREG1, RASD1, C1QTNF5, CASQ2, CDH6, SERPINA3, NTF3, FBN2, TSTD1,
SOBP, CSMD3, MYADML2, SLC19A1, ARC, SCUBE2, TSPAN7, GGACT, PWWP2B, GHR, NRCAM, KLHDC7B, KRTAP1-5, HOXA9, PALM, MXRA5, FREM1, GEM, SPINK1, TNFRSF1B, INSIG1, BANK1, ADGRG1, CD33, LOC154822,
MDK, FBXO32, TRIB3, ETV7, CCL2, ARRDC2, HAND2, ITGA9, C1orf94, ITGB3, ART3, DGKI, AKAP12, ALDH1A1, ATP2A3, IL20RB, EBP, ZNF423, CNR1, ISG15, PRKG1, TOX3, KCNK5, PWWP3B, NMU,
TTN, CALHM3, MFSD1, GAS7, CPT1A, FUT1, SP140, HOXD1, LOC401022, PTPRE, TRIM54, ADGRL2, MFAP5, IFIT2, GFRA1, NID2, PCSK1, TIRAP, ASB2, CNIH3, CGNL1, C1QTNF6, PLA2G4C, RILP, WWC1,
MCTP1, FGF1, HOTAIR, BTLA, PRDX2, TNNC2, RGS10, ATP6V0E2, HHIP, GUCY1B1, ARHGAP25, DCBLD1, NSUN7, NEURL3, PTGER2, BEX2, ELAPOR1, C2CD2, GNLY, GPRC5B, CLDN1, CFD, GCNT3, DCX, ZDHHC11,
CST7, TRMT10B, HKDC1, ZNF385B, PLAAT2, ZSCAN4, TRIL, KCNC4, GSDMC, BTK, LINC00520, PGA3, KIAA1549L, AMPD1, BCL2L10, RAET1E, CCDC3, NME4, AOX1, AGL, FAM111B, CCNA1, AHRR, IFIT1, MYL11,
SLC27A2, RCAN2, MCOLN2, IRX6, NMNAT2, C3orf18, GPATCH2, PTPN3, APOL3, IFIT3, MYOM3, TM4SF19, CAPG, SMYD1, GPC6, YPEL3, GPR65, MYH7, HSD11B1, ABI3, KISS1, ADAMTS1, LCP1, SPMIP6, AEBP1,
C1orf105, NUPR1, LDB3, MICALL2, HDAC9, ACKR3, INHBE, SSX4B, CSTA, PSTPIP2, BTBD16, HRC, SLC43A3, RTN4R, DDIT3, ZCWPW1, CKM, ARNT2, CSF2, PRSS50, HSD11B2, CRYL1, STYK1, SAMD11, TRIM43,
NGF, ITGB2, GMFG, PTGR1, EFEMP1, TGM1, CORIN, SAA1, BMP5, TNNC1, HOXB13, ESPNL, UNC13A, TENM2, S100A1, GAB3, HOXB9, DIPK1B, FOXF1, ARSI, GSG1, SLC3A1, OGDHL, TNFAIP6, SERPINE2,
ADAMTSL3, SCAND3, P3H2, KCNA7, SRPK3, ABTB3, EEF1AKMT1, IGSF22, TNFSF4, GIMAP2, GCNT1, B3GNT8, TNNT3, SOX9, B3GALT5-AS1, SOD3, PRPH2, P2RX5, WARS1, PRR16, SLC16A5, CACNG1, ATP8B3, LOC400891, LMOD2,
TFF3, SIX3, HOXC11, P4HA3, IRX2-DT, CNN1, FSCN1, ADSS1, AGT, ANXA10, SGCA, CLDN4, MYOZ2, HSPB3, C19orf18, MORC4, LOC100126784, PKIB, SH3GL3, LOC728392, CFAP61, RGL1, EXOC3-AS1, CILP, MR1,
CRYAB, CASP1, ATF5, EFCC1, CMTM8, MAPK11, RTP4, ZNF804A, ELL2, PDCD1LG2, LYPD6B, SH3TC1, SAA4, OLIG2, EPCAM, TRABD2A, SHPK, BEND5, PTPRJ, RHBDF2, KCND1, FAS, ACSS1, MED18, NPPB,
DRC3, BDH1, DQX1, CYP4F12, ANKRD29, MIPOL1, SPAG17, MKX, KIAA0040, SLFN5, COL8A2, ZDHHC8BP, FZD8, EMC10, CLPTM1L, MAN1C1, BLVRA, YARS1, ADHFE1, RASGRF1, ALPK2, TGFB2, ACYP2, FETUB, RELN,
SLC1A4, NTN4, MYL1, HRK, SSC4D, ZNF568, DPY19L2P4, SERPINE1, SOX2, IL7R, FABP3, TMT1B, A2M, ABCC8, RGS9, ANKH, ZNF610, SEMA4F, KCNK1, LOXL2, DPF3, ALKBH3, EXOC3, FGFBP1, PDCD6,
FOLR3, CD68, DHX58, CCDC141, FABP1, GBP5, HLA-DMA, KANK4, LIAT1, HOXC13, DNAH10, RARRES2, CCNQ, NFE2, SERPINB8, PKP3, LOC100130691, NDUFS6, COL6A1, MYF5, CPNE5, GATA6, F10, PRDM12, PITPNM3,
XIRP2, AGR2, WNT3, VWCE, CARD17P, GRM8, LTBR, SPACA3, CXCR4, SPP1, CIMAP1C, RAMP1, BIK, PCSK5, CDK15, CALCRL, CPA1, ZNF280D, GPC3, NPDC1, IRF8, IGFBP5, GNGT2, STXBP1, HHIPL2,
DMKN, LINC01121, TP53I11, POPDC2, COL16A1, CCDC127, BBS5, MYBPC2, DTX3, ARSL, TCHH, PMAIP1, LYPD5, KLHL40, KLHL34, SERPINA5, VWF, ADAP2, LINC02901, ABLIM3, ENC1, REEP1, TSPAN33, SOCS3, MIR1-1HG,
GPNMB, MYH3, STMN3, STK32C, PRKAR2B, ZNF280A, HOXA2, TRPM2, LRIG3, RGS22, MME, TRPV4, CLYBL, ACVRL1, HSPB2, TMEM131L, NKX6-1, GATA4, MAP7, NEGR1, ACTN2, CEBPB, FOLR1, TMEM102, ESR2
